Neuregulin (NRG) 6 hrs GSE69540 mcf7:206
Homo sapiens, Enrichr library MCF7 Perturbations from GEO

Study: GSE69540
Set type: genes differentially expressed in MCF7 cells after a perturbation
Resource: http://www.ncbi.nlm.nih.gov/geo/

Up-regulated or higher (312):
ACTB, ACTG1, ACTG2, ACTN1, ACTR3, ADRM1, AIMP2, AKAP1, AKR1C2, ALDH1B1, ALYREF, AMD1, ANXA2, ANXA2P2, ANXA3, AQP3, AREG, ARF4, ARHGDIA, ARPC4, ATP1A1, ATP1B1, ATP6V0C, AZIN1, B4GALT1,
BAG3, BAIAP2L1, BHLHE40, BMP7, BRIX1, BYSL, BZW1, CALM2, CAPN2, CCDC6, CCDC86, CD44, CD59, CD81, CEMIP2, CFL1, CIAO1, CITED2, CLDN1, CLTB, CLU, CNBP, CNN2, COPS3, CORO1C,
CSRP1, CTPS1, CXCL12, CYP24A1, CYP51A1, DCAF13, DDX21, DDX42, DDX5, DDX56, DEGS1, DHCR24, DHCR7, DIAPH1, DKC1, DKK1, DOHH, DPM1, DUS1L, DYNLL1, EEF1A2, EGR1, EIF1, EIF2B2, EIF2S1,
EIF3B, EIF3M, EIF4A1, EIF5, EIF5AL1, EIF6, ELOF1, EMC6, ENO1, ERCC1, ERRFI1, ETF1, ETS2, F2RL1, F8A1, FABP5P3, FADS1, FADS3, FAM86B1, FARSA, FBXO10, FHL2, FLNA, FUS, G3BP1,
GABPB1, GAL, GARS1, GDI1, GEM, GLUL, GPR50, GRPEL1, GTF2H2B, GTPBP4, H2AX, H3-3B, HIPK2, HMGCR, HMGCS1, HNRNPAB, HNRNPDL, HNRNPH1, HSP90AA1, HSPA5, HSPA8, HSPB8, HSPD1, IFIT1, IFRD1,
IL20, IL24, IPO4, ISG20L2, ITGA3, ITGB1, JPT1, JUN, JUNB, JUP, KDELR2, KRT14, KRT17, KRT80, KRT81, LAD1, LCP1, LGALSL, LIMK2, LOC100130331, LOC388022, LRRC59, LSM12, LXN, LYAR,
MAL2, MAP6D1, MAPKAPK2, MARS2, MAT2A, MC1R, MCL1, MIR21, MMP13, MPZL2, MREG, MRPL12, MRPL9, MRTO4, MSMO1, MT1A, MT1DP, MT1X, MT2A, MYADM, MYH9, MYL12A, MYL12B, MYL6, MYO1B,
NAA50, NABP1, NAT10, NCBP2, NIP7, NME1-NME2, NME2, NOL6, NOLC1, NOP16, NOP56, NSUN2, NUCLEOLIN, NVL, ODC1, PA2G4, PALLD, PAPSS2, PARD6B, PCBP1, PDLIM5, PDLIM7, PEA15, PFKP, PFN1,
PFN1P2, PHLDA2, PKM, PLEK2, PLP2, PLS3, PMM2, PNP, PNPT1, PODXL, POLR1C, POTEE, POU3F1, PPIF, PPP1R15B, PRELID1, PRMT5, PRMT6, PRR3, PSMD6, PTP4A1, PYGB, RAB10, RAB31, RAD23B,
RAN, RBM24, RDX, RIOX1, RNA18S5, RNFT1, RNU4-1, RNU5D-1, RPF2, RPL27, RPP25, RPS10, RPS6KA3, RRP1, RRP36, RRP7A, RRS1, S100A10, S100A11, S100A14, S100A16, SBDS, SEH1L, SERPINA3, SFN,
SLC16A1, SLC25A39, SLC7A1, SLC7A5, SLX9, SMAGP, SNORA21, SNORD15B, SNORD26, SNORD74, SPHK1, SPNS2, SPTSSA, SPTSSB, SQLE, SRF, SRM, SRPRB, SRSF1, SRSF2, SRSF3, SRSF6, SRSF7, SRXN1, STIP1,
SYTL2, TACO1, TAGLN2, TFF1, TIMM23, TIMP1, TM4SF1, TMEM185B, TNFRSF12A, TOMM34, TOMM40, TOP1, TPM1, TPM4, TRA2B, TRIB1, TRMT112, TSLIG3A, TSPYL5, TUBA1A, TUBA1B, TUBA1C, TUBB4B, UCK2, UCP2,
UGDH, VCL, WDR1, WDR3, WDR43, WDR77, YIF1A, YKT6, YWHAG, YWHAZ, ZPR1, ZYX

Down-regulated or lower (288):
AHNAK, AIFM1, AMZ2P1, ANXA6, APEX1, APP, APPBP2, ARL6IP1, ARNT, ATP5MC2, BAMBI, BCL2L1, BTG1, CA12, CALCOCO2, CBX3, CCNG1, CCNI, CD24, CDC23, CDV3, CERS2, CHD3, CHD6, CHST15,
CLMN, CMBL, CNOT8, COPA, COX6A1, COX6C, CPT1A, CREB3L4, CRTAP, CTDSP2, CTNND1, CXXC5, DAZAP2, DCAF11, DCPH1, DDB2, DDIT4, DEK, DHX40, DRAM1, DSP, DYNC1H1, EEF1A1, EEF1G, EEF2,
EEIG2, EFHD1, EIF2AK1, EIF3L, EIF4B, ELAPOR1, EMP2, EPB41L4A-AS1, ERBB3, ERGIC1, ERMP1, ESRP1, ETNK2, EXD2, FAM234B, FBP1, FLNB, FREM2, GFRA1, GLG1, GMPR2, GNAS, GNS, GOLPH3L, GREB1,
GRN, GSTM3, GTF2I, GTF2IRD1, GUSBP1, GUSBP15, GUSBP2, GUSBP9, H1-2, H1-3, H1-4, H2AC13, H2AC18, H2AC20, H2AC21, H2AC7, H2AC8, H2BC12L, H2BC15, H2BC9, H3C11, H3C2, H3C7, H3P6, H4C3,
H4C5, HACD3, HADHA, HAUS4, HBP1, HK1, HNRNPF, HNRNPUL2, HSPB1, HUWE1, ID2, IGBP1, IGFBP4, IGFBP5, IGSF3, ISOC1, IST1, ITPK1, KCNK5, KDM3B, KLHDC2, KLHDC3, KRT18, KRT19, KRT8,
LAPTM4A, LDAF1, LETMD1, LITAF, LOC440434, LTA4H, LTBP1, MADD, MAGED2, MALAT1, MARF1, MBOAT1, MBTPS1, MCCC2, MCM3, MCM7, MIR622, MKRN1, MRFAP1, MRPL45, MTHFD1, MYB, NBPF1, NBPF10, NBPF14,
NBPF15, NBPF19, NBPF20, NBPF9, NBR1, NCAPD2, NCOA3, NCOA4, NDST1, NET1, NFKBIA, NHERF1, NOA1, NONO, NOP53, NPEPPS, NPY1R, NSMCE2, NUMA1, NUP205, OARD1, OXA1L, PABPC1, PCMTD2, PCNA,
PDCD4, PDIA3P1, PGR, PIK3R3, PLPP2, PNRC1, PPIA, PPIAL4C, PPP1CC, PPT1, PRC1, PREX1, PRKAG1, PRKCD, PRKDC, PRPF8, PRPSAP1, PRR11, PTTG1IP, PUM2, QARS, RAB5B, RABGAP1, RACGAP1, RACK1,
RAD21, RBBP7, RFX5, RHOB, RHOBTB3, RMND1, RMND5A, RMRP, RN7SK, RNF130, RPA1, RPL11, RPL12, RPL13A, RPL13AP20, RPL13AP5, RPL28, RPL3, RPS2, RPS3, RPS4X, RPSA, RPSAP15, RPSAP19, RRM1,
SAE1, SAFB, SCAMP1, SCARNA17, SDC4, SDHA, SDHAP2, SELENBP1, SF3B3, SIAH2, SIN3A, SLC25A6, SLC38A1, SLC38A2, SLC39A6, SLC39A9, SLC44A2, SLC50A1, SMA4, SNHG29, SNORA22, SNORD33, SNRNP200, SP1, SPATS2,
SPDEF, SPOP, SREBF1, SRGAP2, SSBP2, SSR2, STK38, SYPL1, TARP, TFAP2C, TFRC, TMBIM6, TMEM106C, TMEM59, TMEM94, TMT1A, TOB1, TOP2A, TOP2B, TP53INP1, TPX2, TRIM16, TRIM37, TRPS1, TSC22D3,
TXNIP, UBB, UBE2H, UBE4B, UFC1, UPK3BL1, USP32, WASHC2C, WASHC5, XBP1, XRCC6, ZDHHC16, ZNF217
